# DCAF11

Organism: Homo sapiens
Source: Harmonizome dataset CM4AI KOLF21J CRISPRi Gene Perturbation Atlas
Set type: gene perturbation
Association: gene-gene perturbation associations by differential expression of gene A following perturbation of gene B
Measurement: gene expression by RNA-seq

DDB1 and CUL4 associated factor 11. This gene encodes a WD repeat-containing protein that interacts with the COP9 signalosome, a macromolecular complex that interacts with cullin-RING E3 ligases and regulates their activity by hydrolyzing cullin-Nedd8 conjugates. Multiple alternatively spliced transcript variants have been found for this gene. [provided by RefSeq, Jul 2009] (NCBI Entrez Gene Database, 80344)

Increased expression (247):
NR1H4, PDZD9, HBA1, MTTP, CSTL1, PDE7B, SLC16A6, FAM90A1, OLIG3, MEI1, NEU4, RIMBP2, UPB1, UCN, SLC5A9, SCGN, DUXB, KNG1, SERPINA10, PPBP, NANOS2, TMEM176A, MUC1, TNFSF13, TAS2R8,
TRPC5OS, DENND6B, TSHZ1, SPHK1, ATP1A4, THSD1, C2orf78, ITIH4, DNAH2, FAM161B, HLA-DRB5, CRYGN, GYPB, SPINT3, ARHGEF15, SLC9C2, ANKRD34A, CXCL2, TMEM217, ZNF324B, ACVRL1, DLX4, EBI3, MYO7A, ACKR5,
TTR, CMKLR1, GATA3, SLC22A8, SYT15, CNTN6, MMD2, GPR83, OR10AG1, FGFBP2, ASB9, PROC, SPMIP1, TUBB8B, ARMH2, MPIG6B, TAFA3, NFIX, ALX4, DNAAF1, STX11, TMPRSS6, TIMD4, NR0B1, TAS2R5,
RNF151, GPR6, NTRK2, NTRK1, SBK3, FER1L6, GJA4, HLF, LURAP1L, FAM3D, DDX43, SEMA3G, APOBEC4, CD79A, GOLGA6L4, ACTA1, HPR, CYP2F1, ZBTB12, LGALS7B, DMP1, PDE6C, MEIG1, MORC1, AQP7,
CXCR4, CYP2A6, CDHR4, CAMK2A, WFDC1, GOLGA6B, SERINC4, CLEC4D, DRD5, ADGRA1, TNN, DACT3, EBF2, AKR1B15, RSAD2, CLIC5, TCEA3, OR56A4, KCNA6, CTAGE15, CERKL, PCDHGA4, NUPR1, DAW1, SLC38A8,
RGS8, CALY, IL27, C10orf105, CLEC18B, DRC7, FCER1G, GOLGA8N, OTOP3, NTN5, TEKT5, DHH, COL17A1, PCDH12, MAOB, LY96, RIPPLY2, RBM24, AMH, SCNN1D, GP1BB, SMYD1, CIB3, CACNG3, ROM1,
DKK2, POTEJ, PXT1, SERPINC1, MMP3, LRRC74A, LCP2, FITM1, CD8A, R3HDML, CD8B, AGBL1, ACKR1, TMIGD2, WFDC11, CYBB, TBC1D26, OR10G3, PRG2, ANXA2R, NTSR2, FIGLA, SMPD2, TGFBR3L, SH2D4B,
GUCA1B, PLAC1, SGPP2, POU5F2, SLFN5, EIF2AK2, DNAAF4, NALF1, LCA5L, CLSTN2, OVGP1, SEMA4D, SNX5, CDK2AP2, TAFAZZIN, RTP1, SEZ6L, NR4A3, ARMC7, OR2F1, SCAP, MAFA, BICDL2, MAPKAPK2, COPA,
PPM1B, TESK2, DPPA4, GNMT, NR4A2, EIF3CL, PEX12, LCN10, UTP6, THAP2, CWC27, PHKA2, QSER1, CFAP77, NAB2, CYSTM1, ALG1, ZIM3, NELFCD, CHAC1, TYW2, PDIK1L, KIF5C, GEM, PCDHB16,
MEF2D, SELENOV, FCGBP, TRIM35, TULP1, OCEL1, CHST2, LSM3, STAM, CENPO, SF3B3, REDIC1, SPON1, RRS1, CCNE1, SMAD9, IL13RA1, SERPINF1, STK40, RIMKLA, GSR, SCRG1

Decreased expression (128):
- AKR1E2 (aldo-keto reductase family 1 member E2)
- KLF5 (KLF transcription factor 5)
- ZSWIM3 (zinc finger SWIM-type containing 3)
- TM6SF1 (transmembrane 6 superfamily member 1)
- ELAVL3 (ELAV like RNA binding protein 3)
- CDYL (chromodomain Y like)
- C1orf116 (chromosome 1 open reading frame 116)
- LNX1 (ligand of numb-protein X 1)
- CDH12 (cadherin 12)
- LSMEM2 (leucine rich single-pass membrane protein 2)
- OSMR (oncostatin M receptor)
- PNPLA7 (patatin like domain 7, lysophospholipase)
- CNRIP1 (cannabinoid receptor interacting protein 1)
- CD163L1 (CD163 molecule like 1)
- NUDT18 (nudix hydrolase 18)
- SH2D6 (SH2 domain containing 6)
- DNAJC28 (DnaJ heat shock protein family (Hsp40) member C28)
- FOXP3 (forkhead box P3)
- AADACL3 (arylacetamide deacetylase like 3)
- BRINP2 (BMP/retinoic acid inducible neural specific 2)
- PTPN7 (protein tyrosine phosphatase non-receptor type 7)
- TNS2 (tensin 2)
- BTBD19 (BTB domain containing 19)
- TGM2 (transglutaminase 2)
- GAD1 (glutamate decarboxylase 1)
- CA7 (carbonic anhydrase 7)
- ZBTB42 (zinc finger and BTB domain containing 42)
- VEGFD (vascular endothelial growth factor D)
- LDB3 (LIM domain binding 3)
- RHCE (Rh blood group CcEe antigens)
- DUSP9 (dual specificity phosphatase 9)
- APOBEC3G (apolipoprotein B mRNA editing enzyme catalytic subunit 3G)
- CACNG2 (calcium voltage-gated channel auxiliary subunit gamma 2)
- INKA1 (inka box actin regulator 1)
- KCNAB3 (potassium voltage-gated channel subfamily A regulatory beta subunit 3)
- HCN2 (hyperpolarization activated cyclic nucleotide gated potassium and sodium channel 2)
- FAM178B (family with sequence similarity 178 member B)
- SPDYE6 (speedy/RINGO cell cycle regulator family member E6)
- GRHL3 (grainyhead like transcription factor 3)
- PCDHB9 (protocadherin beta 9)
- DNAI7 (dynein axonemal intermediate chain 7)
- PLCD4 (phospholipase C delta 4)
- SNX31 (sorting nexin 31)
- WFDC8 (WAP four-disulfide core domain 8)
- LRRC43 (leucine rich repeat containing 43)
- HTR1B (5-hydroxytryptamine receptor 1B)
- IHO1 (interactor of HORMAD1 1)
- ADAP1 (ArfGAP with dual PH domains 1)
- HLA-G (major histocompatibility complex, class I, G)
- MDGA1 (MAM domain containing glycosylphosphatidylinositol anchor 1)
- SLA (Src like adaptor)
- CDH22 (cadherin 22)
- RRH (retinal pigment epithelium-derived rhodopsin homolog)
- HHAT (hedgehog acyltransferase)
- ENTPD3 (ectonucleoside triphosphate diphosphohydrolase 3)
- GABRD (gamma-aminobutyric acid type A receptor subunit delta)
- C16orf89 (chromosome 16 open reading frame 89)
- SLC16A13 (solute carrier family 16 member 13)
- LENG1 (leukocyte receptor cluster member 1)
- KIAA0319 (KIAA0319)
- RAB40C (RAB40C, member RAS oncogene family)
- HIKESHI (heat shock protein nuclear import factor hikeshi)
- PUS10 (pseudouridine synthase 10)
- SHANK3 (SH3 and multiple ankyrin repeat domains 3)
- TLR3 (toll like receptor 3)
- RPL37 (ribosomal protein L37)
- ANKRD16 (ankyrin repeat domain 16)
- TMEM17 (transmembrane protein 17)
- SKIDA1 (SKI/DACH domain containing 1)
- DOCK10 (dedicator of cytokinesis 10)
- EEIG1 (estrogen-induced osteoclastogenesis regulator 1)
- CTBP1 (C-terminal binding protein 1)
- TMEM114 (transmembrane protein 114)
- MAP1LC3B (microtubule associated protein 1 light chain 3 beta)
- SGMS2 (sphingomyelin synthase 2)
- XKR9 (XK related 9)
- METTL17 (methyltransferase like 17)
- XIAP (X-linked inhibitor of apoptosis)
- PIEZO2 (piezo type mechanosensitive ion channel component 2)
- SRSF5 (serine and arginine rich splicing factor 5)
- SMAD4 (SMAD family member 4)
- CYB5D1 (cytochrome b5 domain containing 1)
- SLC25A48 (solute carrier family 25 member 48)
- ATXN7 (ataxin 7)
- VPS28 (VPS28 subunit of ESCRT-I)
- HERC3 (HECT and RLD domain containing E3 ubiquitin protein ligase 3)
- C2CD5 (C2 calcium dependent domain containing 5)
- ZNRF3 (zinc and ring finger 3)
- MRPL32 (mitochondrial ribosomal protein L32)
- TESK1 (testis associated actin remodelling kinase 1)
- GFUS (GDP-L-fucose synthase)
- BGLAP (bone gamma-carboxyglutamate protein)
- ZNF630 (zinc finger protein 630)
- SLC38A2 (solute carrier family 38 member 2)
- LRRC42 (leucine rich repeat containing 42)
- ZNF460 (zinc finger protein 460)
- METTL1 (methyltransferase 1, tRNA methylguanosine)
- MEX3A (mex-3 RNA binding family member A)
- IREB2 (iron responsive element binding protein 2)
- LBH (LBH regulator of Wnt signaling pathway)
- STK11 (serine/threonine kinase 11)
- CEP112 (centrosomal protein 112)
- SH3BP2 (SH3 domain binding protein 2)
- CCDC146 (coiled-coil domain containing 146)
- SCLY (selenocysteine lyase)
- CNBD1 (cyclic nucleotide binding domain containing 1)
- ATP6V1G2 (ATPase H+ transporting V1 subunit G2)
- PAPPA2 (pappalysin 2)
- ADORA1 (adenosine A1 receptor)
- PACRG (parkin coregulated)
- PTGES (prostaglandin E synthase)
- COL28A1 (collagen type XXVIII alpha 1 chain)
- GIGYF2 (GRB10 interacting GYF protein 2)
- RUNX1T1 (RUNX1 partner transcriptional co-repressor 1)
- CEP295 (centrosomal protein 295)
- YME1L1 (YME1 like 1 ATPase)
- TOMM40L (translocase of outer mitochondrial membrane 40 like)
- ACOT8 (acyl-CoA thioesterase 8)
- TRIM56 (tripartite motif containing 56)
- RAD17 (RAD17 checkpoint clamp loader component)
- WDR20 (WD repeat domain 20)
- ZNF486 (zinc finger protein 486)
- YTHDC2 (YTH N6-methyladenosine RNA binding protein C2)
- SERPINB6 (serpin family B member 6)
- MTHFD2 (methylenetetrahydrofolate dehydrogenase (NADP+ dependent) 2, methenyltetrahydrofolate cyclohydrolase)
- H2BC12 (H2B clustered histone 12)
- TNFRSF10C (TNF receptor superfamily member 10c)
- SUPT4H1 (SPT4 homolog, DSIF elongation factor subunit)
